Ajmaline
Homo sapiens, Enrichr library LINCS L1000 Chem Pert Consensus Sigs

Set type: genes differentially expressed after treatment with a drug or compound
Resource: https://maayanlab.cloud/sigcom-lincs/#/Download

Up-regulated or higher (247):
ACLY, ACTN1, ACTN4, ADA2, AGPAT5, AHNAK, AHNAK2, AIDA, AK4, AKAP1, ALDH18A1, ALDH2, ANP32A, ANXA1, ANXA6, AP1S1, APLP2, ARHGAP32, ARL4C, ASPH, AXL, B3GNT2, BAX, BOP1, CA2,
CA9, CANX, CAPG, CAPN2, CAV1, CBX6, CCNG1, CD9, CD99, CDC50A, CDR2L, CEBPA, CELSR1, CFAP298, CLIC4, CNN3, COL4A2, CPVL, CSGALNACT1, CTNNA1, CTSE, CTSS, CTSZ, CXADR, CYP46A1,
DAPK1, DDX3X, DDX46, DHCR24, DHRS2, DKK3, DPYSL2, DSTN, DTX4, EIF2S3, EIF5A, ELAVL1, EPB41L1, EPHB4, EZR, FABP5, FABP7, FAM120A, FAR2, FGFR2, FGFR3, FHL2, FKBP5, FLNA, FLNB,
FNBP1, FOLR1, FOXG1, FSCN1, FTSJ1, GALNT2, GGA2, GJA1, GLIPR1, GLUD2, GNAS, GNB2, GPC1, GPRC5A, GREM1, GSTM1, GSTM2, GSTP1, HDGFL3, HLA-DPA1, HLA-DQA1, HMGA1, HNRNPL, HPCAL1, HSP90AA1,
HSPA4, HSPB1, HUWE1, ID3, IDH2, IFI44L, IFIH1, IFRD2, IGFBP5, INPP5A, IPO13, IQGAP1, IRF8, IRS2, ISG15, ITGA3, ITGA6, JOSD1, KBTBD11, KCNN3, KRT18, KRT19, KRT7, KTN1, LARP1,
LGALS1, LOXL1, LRIG1, LRRC59, MAGEA4, MBD2, ME2, MGAT4B, MKI67, MMP11, MPO, MRPS12, MX1, MYBL2, MYH10, MYH9, MYL9, MYO5C, MYOF, NBPF10, NCOR2, NEBL, NFIC, NPY, NREP,
NT5DC2, OXA1L, P2RX5, PADI2, PAICS, PALLD, PAQR6, PARD3, PARP4, PBX3, PDCD5, PDE8A, PEG3, PFKP, PGD, PHKA1, PIEZO1, PILRB, PITX1, PLEC, PLIN3, PLS3, PMEPA1, PNMA2, PODXL,
PPP4R3A, PRDX1, PRKDC, PRTN3, PSAP, PSMD11, PUS7, PXDN, RAB5C, RAC2, RASGRP1, RBBP4, RBM47, RGCC, RNASE2, RNASET2, RPL39L, RPS6KA1, RRS1, S100A10, S100A2, SCD, SEC14L2, SERPINA1, SFRP1,
SFTPA2, SFTPD, SH3BP5, SHC1, SIRPA, SLC16A1, SLC1A1, SLC23A2, SLC29A1, SLC39A4, SPARC, SPP1, SPTBN1, SQLE, SRSF1, SRSF10, STAR, STEAP3, SYNGR2, SYNJ2, TAGLN2, TFDP1, TGFB1, TKT, TMED10,
TMEM123, TMEM230, TNFAIP1, TNS3, TOMM22, TPD52, TPM4, TRAM1, TRAM2, TRIM22, UBE2G2, UBE2H, UBR5, VAT1, WWTR1, XRCC5, YBX3, YME1L1, YWHAH, ZC3H4, ZNF207, ZNF395

Down-regulated or lower (247):
GPM6B, PPIE, NAV3, PHLDA1, MDK, HS3ST1, MED21, DUSP2, IL1R1, SPRY1, EGR2, CMC2, RTN1, ADAMTS1, PIGK, ZNF586, SACM1L, IGFBP6, HMGB2, INHBE, G0S2, ALDH1A3, INTS6, CCL19, ABHD10,
CXCL6, S100P, CSRP2, IFRD1, SSX1, SERPINE2, BEX3, PRAME, GCH1, DDIT3, REG1B, MMP3, TERF2IP, NNMT, PHLDA2, CCL21, PPP1R15A, AKR1C2, GTPBP8, TSC22D3, EGR3, CHIC2, TMT1A, CD69, GYG1,
LGALS8, CGA, PTGIS, UPP1, GEM, GDF15, ENPP4, DNAJC12, ZBTB20, CLEC2B, ARL4A, SGCD, AGTR1, AGA, SPINK1, C1R, RCAN2, S100A13, TRAPPC3, CENPU, DECR1, CCL20, HBD, PROM1, GNG11,
GZMB, ZCCHC8, GSTT1, UBE2D1, HMGCL, PPBP, IL7R, ARHGEF2, FBLN1, PROS1, COXFA4, KLHL24, DNAJC15, STAG2, COPS3, OGFOD3, XBP1, SNX6, STK39, RIT1, NSL1, CRABP2, IL6, PCSK1, GLRX2,
CLEC3B, GSK3B, LCN2, WASL, CXCL8, DCN, PPP2R3C, SLC19A2, PDE1A, BPGM, STMN1, DERL2, MANSC1, S100A12, COL3A1, ZFAND6, SYNM, AQP9, PPM1H, MT1M, LXN, ADGRG2, CBLB, SIX2, CXCL13,
HMGN3, CFB, APOB, TMEM39A, WFDC1, CXCL1, TSPAN13, HSPA1A, CFH, HNMT, AHR, FZD10, CXCL3, RELN, DUSP6, MMP9, LAPTM4B, ARG2, TFPI, DKK1, CXCL14, DDIT4, WTAP, DCLK1, CRY1,
BCL2A1, CSTF2T, RGS2, SLC7A11, LEPR, CIRBP, MMP1, CHAC1, HBB, TMEM41B, BAG3, S100A8, ARG1, DNAJB14, UGCG, RRAGC, TFAP2A, NR4A1, ARMCX6, PF4, VNN1, AREG, TNFAIP6, GPR137B, ZIC1,
STEAP1, SLC11A2, EPHA3, IL1RN, TDO2, SCML1, COMMD8, TMEM176B, HSD11B1, MME, RHOQ, PDGFRA, FUT1, SUCO, GMPR, CXCL2, MMP10, RLF, OLFM4, KRT23, IL1B, TSC22D1, FTH1, TF, CKS2,
ACVR1, RND3, PARL, LAMTOR3, KRAS, CCL4, SVEP1, CD36, PCK1, LPAR1, PCP4, CXCL5, ACKR3, PLA1A, PYROXD1, PTGS2, HSPB8, CCDC59, C1S, CASP3, ELOVL6, COL15A1, STAMBP, ZNF329, CYB5R1,
IMPA1, CTH, GOLT1B, ROBO1, DUSP4, PTGDS, PENK, GULP1, SNAI2, QPCT, S100A9, ABCC4, LUM, CYP1B1, EPS8, PTHLH, DNAJB1, ATF5, SELE, OSR2, ATG3, CTSK
